AC-47-YZ27_1uM
Homo sapiens, Harmonizome dataset NIBR DRUG-seq U2OS MoA Box Gene Expression Profiles

Dose=1uM, (2~{S})-4-methyl-1-[5-(3-methyl-2~{H}-indazol-5-yl)pyridin-3-yl]oxy-pentan-2-amine, CDC-like kinase-2 inhibitors targeting CLK2 (Novartis, 69918127)

Link: https://pubchem.ncbi.nlm.nih.gov/compound/69918127
Set type: drug perturbation
Association: gene-drug perturbation associations by differential expression of gene following drug perturbation
Measurement: gene expression by RNA-seq

Increased expression (148):
CDPF1, HSPA1A, PMEPA1, ZNF593, OXLD1, SPINK1, ID1, NDUFAF3, HHATL, PDLIM4, RHBDD2, YDJC, C8orf33, ITGA3, SCAF1, SH3BP4, CDC20, LAMTOR2, COASY, KCNN4, STK25, FDXR, DRAP1, KRT18, PPP1R35,
KRTAP2-3, TSTD1, PYCR1, MRPS34, FES, CHID1, NUPR1, TGM2, S100A11, KRT81, PHC2, STIP1, YBX3, ATF4, TMED3, CUEDC2, BAX, PPP1R13L, NELFE, TMEM147, ARPIN-AP3S2, RPL3, DPH2, PTPRK, RPL13A,
OCIAD2, MIPEP, CISD3, GRINA, EIF4EBP1, P4HTM, LSM10, C19orf53, UBXN1, CNN2, AIG1, BOP1, MRPL13, SAA2, SDF2L1, BCAP31, NT5C, TRPT1, EFHD2, DDX41, AUP1, ATP5F1D, BCL2L1, MPG, ARFGAP1,
DTYMK, NEIL2, JMJD4, S100A6, CSF2, FRG2C, FOSL1, RHOF, JMJD6, KXD1, WDR46, KANK3, HDDC3, MDFI, MRPL49, SCAP, MICAL2, PVR, RPL39L, SLC1A5, ALKBH2, DDX49, NAT9, DGUOK, SYNGR2,
SLC52A2, GPC1, YKT6, CYB5R1, POLR2J, FAM168B, PEX39, MRPS21, MZT2B, YIF1B, APRT, DNPEP, LMAN2, UQCC3, EIF3G, HNRNPC, PRAF2, ARFIP2, ACTR1B, TMEM208, ZDHHC8, EWSR1, EXOSC4, MYEOV, NDUFB7,
SCAND1, RPL18, GUCA1B, PITPNM1, P4HB, COQ4, NOTCH1, AKR1A1, TNXB, PEA15, TMEM225B, INTS11, OVGP1, FBXW5, C19orf33, MYL2, SBF1, TRAPPC1, ENTR1, UBXN6, ITPA, NINJ1, FRG2

Decreased expression (138):
RRM2, DHRS2, AP1M2, HNRNPD, NPPB, STMN1, PDXK, TMSB4X, RPL22L1, ATP5MC1, RCOR3, HNRNPDL, CENPN, CENPM, PRPF8, FDFT1, FHOD1, POLE4, PCLAF, TUBB4B, TPM1, TCF19, MAGED1, PHF19, CSE1L,
SVIP, RBM3, ECHS1, MICOS10, SPC25, TNNT2, UQCRC2, LINC02762, ARHGEF40, RPS12, RAB7B, NDUFS2, TEAD2, ACTG1, PTRHD1, CPA4, HMGCS1, RIPOR2, PTPN21, ACKR3, CIRBP, GLB1, FRMD6, APOBEC3B, JPT1,
PFKP, PDLIM1, NAP1L4, CEP76, MAP3K7CL, HDGF, CHD1L, CITED2, ZKSCAN2, IL31RA, ZXDB, PRIM1, KCNH2, SFPQ, DNAJC9, WDR48, WNT11, USP34, NUDT11, MOB3B, AK1, NDUFB9, TBCD, TBC1D31, C1QTNF2,
CXCL14, NAP1L1, CNN1, PDPN, ITGB3BP, DDX46, DUT, RNF103-CHMP3, TBC1D7, LARP6, CRABP2, PSMB6, PSMD4, ITGAE, RUSC1, RPS20, HUS1, MAP3K13, ATP5PB, PI4KA, ZNF280D, EDN2, SEPTIN5, SOX4, GSTM4,
TUBB, MCCC2, ABCB7, DYNLL1, KRT10, SRSF10, UQCC2, STRA6, COX7C, RPS29, ANP32E, TOP2A, RECQL, UQCRQ, PPIE, GINS2, EMP2, TMX3, HJURP, AK2, SRSF2, WDR76, SHOC1, PBK, TMEM258,
PDHB, EMG1, KTN1, COX6C, RBX1, ARSI, SMYD2, MRPL33, CISD1, COMMD1, CDKN2C, CDC45, SOCS1
